doxorubicin DB00997 human GSE24460 sample 2533
Homo sapiens, Enrichr library Drug Perturbations from GEO

Study: GSE24460
Set type: genes differentially expressed after treatment with a drug or compound
Resource: http://www.ncbi.nlm.nih.gov/geo/

Up-regulated or higher (304):
ABCB1, ADA, ADD3, ADGRE5, ADGRL2, ADM, ADRB2, AGPS, AKAP12, AKR1B1, AKT3, ANKRD1, ANPEP, ANXA1, ANXA6, ARAP3, ARHGAP29, ARHGDIB, ARMCX2, ASAP1, AXL, BAG2, BCAT1, BDNF, BEX1,
BEX4, BIN1, BOP1, BST2, BTG3, BTN3A2, CAND2, CAPG, CAVIN1, CAVIN2, CAVIN3, CCN1, CCN2, CCN3, CCR10, CD320, CDA, CDC20, CDC42EP3, CDH2, CDKN2A, CEP170, CFD, CHRDL1, CKAP4,
CLGN, CLIP3, CLIP4, CNN3, COCH, COL4A1, COL4A2, COL6A2, COTL1, CPVL, CRIM1, CRIP1, CRYAB, CSRP2, CST6, CXADR, DAB2, DBN1, DEGS1, DIPK1A, DKK3, DNAJB4, DRAM1, DRC9, DSE,
ECM1, EFEMP2, EIF4EBP1, EMP1, EMP3, ENO2, EPB41L2, EPHA2, EXT1, EXTL2, F3, FABP5, FADS3, FAM171A1, FAM216A, FBN1, FBN2, FHL1, FHL2, FJX1, FKBP14, FKBP1B, FLNC, FN1, FNDC3B,
FOSL1, FOXD1, FOXG1, FSCN1, FSD1, FSTL1, FXYD5, FYN, FZD2, GABARAPL3, GADD45A, GALNT14, GALNT2, GAMT, GEM, GJA1, GLYR1, GNA15, GNAI1, GNAL, GNG11, GPC3, GPX1, GPX3, GSDME,
GSTP1, HBQ1, HCFC1R1, HEG1, HLA-B, HLA-DMA, HMGA1, HMGA2, HSPB2, ICAM1, ICAM2, IFI16, IGF2BP2, IGF2BP3, IGFBP3, IGFBP6, IL18, IL32, IL7R, INA, ITGA3, ITGA5, ITM2A, ITM2C, KCTD14,
KISS1, KLF2, KRT7, LAMB1, LAMC1, LARP6, LDHB, LGALS1, LGALS3BP, LHFPL6, LIMA1, LMCD1, LOC100505584, LOX, LPL, LUM, MAP7D1, MATN2, MCAM, ME3, MFAP2, MLLT11, MMD, MMP1, MSLN,
MSN, MT1E, MT1X, MXRA7, MYL9, NAP1L3, NDN, NEFH, NES, NID2, NLRP1, NME4, NMNAT2, NMU, NNMT, NRGN, NRIP3, NRTN, NT5E, NUAK1, OGFRL1, OPTN, OSBPL3, OXTR, P3H1,
P3H2, PALM2AKAP2, PALS2, PDGFC, PEG10, PGM1, PHGDH, PLAAT1, PLAC8, PLAGL1, PLAT, PLAU, PLOD1, PLS3, PLTP, PNMA8A, POPDC3, PRAME, PRCP, PROCR, PRSS21, PSAT1, PSG9, PSMB8, PSMB9,
PTX3, PXDC1, PYGL, QDPR, RAB38, RAB3B, RABAC1, RAC2, RAI14, RASIP1, RCN1, REC8, REXO2, RFTN1, RGS2, RNASE4, RRAS, RTEL1, S100A2, SCHIP1, SDC2, SEMA3E, SEPTIN10, SERPINB7, SERPINE1,
SERPINE2, SERTAD2, SGCE, SH2B3, SLC12A8, SLC16A1, SLC35G2, SLC43A3, SLC6A15, SMCO4, SNHG14, SNURF, SOWAHC, SPARC, SRPX, STAG3, STEAP1, STEAP1B, SYCP1, SYNGR3, TCEAL2, TCEAL9, TEAD4, TFPI2, TGFB1I1,
TGFBI, TGM2, THOC6, TIE1, TM4SF1, TMEM255A, TMSB15A, TP53I3, TPM2, TRHDE, TRIM58, TRIP10, TSPO, TUBA4A, TUBB2B, TUBB6, TWIST1, UAP1, UBE2L6, UBE2S, UCHL1, UGT8, VIM, WLS, WNT5A,
XAGE1B, ZFPM2, ZNF22, ZYX

Down-regulated or lower (296):
ABAT, ABCA12, ACKR3, ACSL1, ADAT1, AGA, AGR2, AKR1C2, ALDH6A1, AMIGO2, AMMECR1, ANK3, ANXA4, ANXA9, APH1A, AREG, ATAD2B, ATMIN, ATP8B1, ATXN1, B2M, B3GALNT1, BCAS3, BMP7, BRIP1,
BSPRY, C8orf44, CA2, CALCR, CAMK2N1, CAPN7, CAPN9, CBFA2T3, CCDC170, CCN5, CCNE2, CD24, CD55, CDC50B, CDH1, CDKN1B, CEACAM5, CEACAM6, CELSR2, CENPN, CEP15, CHMP3, CHST15, CKMT1A, CLDN3,
CLDN4, CLDN7, COBL, COL21A1, COMMD10, CRNKL1, CRYBG1, CTPS2, CTSD, CUX1, CXCL12, CYP1B1, CYP51A1, DAAM1, DCPH1, DDIT4, DDX43, DENND2D, DHCR7, DHRS2, DNAJC12, DNAJC15, DUSP4, DYNLT3, E2F8,
EEIG1, EGR3, ELAPOR1, ELF1, ELF3, EML1, ENOSF1, EPCAM, ERI2, ERMP1, ESRP1, ESRP2, EVL, FBP1, FLVCR2, FOS, FOXA1, FOXO3, FXYD3, GALNT3, GALNT4, GALNT7, GAN, GATA3, GATAD1,
GCSHP5, GDPD3, GFRA1, GLUL, GNA14, GPATCH2, GPD1L, GREB1, GRHL2, GSE1, H1-2, H2AC11, H2AC19, H2AC6, H2AC8, H2AJ, H2BC12, H2BC12L, H2BC21, H2BC5, H2BC6, H2BC7, H2BC8, H2BC9, H3C10,
HEATR6, HEY2, HIPK1, HSPB8, ID2, IDH1, IFI27, IGSF1, IL13RA1, INSIG1, IREB2, IRS1, IRX5, ISOC1, KAT2B, KCTD3, KLF4, KMT5B, KRCC1, KRT19, KYNU, LLGL2, LPCAT1, LXN, LYPD3,
LYRM1, MAFB, MAN1A1, MANSC1, MAP7, MB, MCM9, MEIS1, METTL18, MGP, MIR21, MLPH, MPHOSPH8, MPPED2, MPZL2, MREG, MSMB, MSX2, MTUS1, MUC1, MYB, MYO5C, NAP1L2, NAT1, NCOA3,
NEBL, NIT2, NMD3, NOL8, NPY1R, NQO1, NRAS, NRCAM, NRIP1, NSMAF, OR7E14P, ORC5, OSR2, PBX1, PCDHA1, PCP4, PDCD10, PDZK1, PERP, PEX11B, PEX7, PFDN4, PGCKA1, PHF11, PIK3R1,
PIK3R3, PLEKHF2, POLE3, POLI, PPL, PPM1D, PPM1H, PPP1R3D, PRR15L, PRSS8, PTPRG, PTPRK, PYCARD, RAB25, RAB31, RAMP3, RAP2C, RASGRP1, RB1, RBM23, RBM47, RBPMS, RET, RINT1, RLN2,
RNASET2, RPS6KB1, S100A14, S100P, SCD, SCUBE2, SELENBP1, SEMA3C, SERINC5, SERPINA3, SESN1, SGCG, SH3BP5, SH3YL1, SHTN1, SIDT1, SLC12A2, SLC16A6, SLC19A2, SLC24A3, SLC27A3, SLC27A6, SLC2A10, SLC38A1, SLC39A6,
SLC6A14, SMPDL3A, SOCS2, SOX3, SPIN1, SPINT1, SQLE, ST6GALNAC2, STC1, STC2, SYBU, SYPL1, SYTL2, TCEAL1, TFAP2C, TFF1, TFF3, TMCC1, TMEM164, TMEM168, TPD52L1, TRAPPC2, TRAPPC6A, TRMT2B, TRPS1,
TUBD1, TYW2, UBA5, UBB, UGDH, UGT2B15, VAV3, VCPKMT, WDR11, WWOX, WWP1, XBP1, XIST, ZIC1, ZNF12, ZNF140, ZNF165, ZNF395, ZNF551, ZNF652, ZNF91
